# CPC006 RMUGS 6H-BRD-A36630025-0.35

Organism: Homo sapiens
Source: Enrichr library LINCS L1000 Chem Pert
Set type: genes differentially expressed after treatment with a drug or compound
Resource: https://clue.io/

Up-regulated or higher (96):
PLS1, CACNA1I, RARB, UBE2C, CCND3, NR2F6, KRIT1, CHD7, ACAT2, ARHGAP33, ANKRA2, CCN2, OAZ2, DDX31, CCT8, HSPH1, CYFIP1, SMARCA4, HSPA13, MTMR7, C6orf62, CPSF7, BNIP3L, UBQLN2, CPNE6,
HADHA, ASGR1, NR0B2, ZXDC, HEBP1, ST3GAL6, BAHD1, IFT122, ZWINT, CD6, CYP2A7, EIF4E2, SLC26A1, TRIB1, ETHE1, AP2S1, CHD8, OPRM1, H2AZ2, CERS4, KNL1, ARID5B, LAMB4, MAP2K2, TMT1A,
ANXA11, TUBB6, HAB1, AAGAB, AKR1C3, GULP1, NPBWR2, TMEM97, NR0B1, ITGB3, DICER1, MELK, EDEM3, KCNK7, CCDC144A, ZXDB, ARMH3, TMEM267, BFSP2, AQP1, FRMD4A, XBP1, NPEPL1, ZWILCH, PMP22,
BTBD7, NUBP2, COPZ2, APBB2, HNRNPL, LPGAT1, EPS8, CARD8, PRPF18, ICAM3, DPT, PNLIPRP2, PHKB, CACNA1C, FBXO38, CCKBR, PMPCA, AGO2, GLP2R, SYK, HERC6

Down-regulated or lower (83):
- ACAP1 (ArfGAP with coiled-coil, ankyrin repeat and PH domains 1)
- ACSF2 (acyl-CoA synthetase family member 2)
- ACTB (actin beta)
- ACTL7A (actin like 7A)
- ADM (adrenomedullin)
- ADRA2A (adrenoceptor alpha 2A)
- AKIRIN2-AS1
- AKR1A1 (aldo-keto reductase family 1 member A1)
- ANK1 (ankyrin 1)
- APC2 (APC regulator of Wnt signaling pathway 2)
- ARFIP2 (ARF interacting protein 2)
- ARHGEF16 (Rho guanine nucleotide exchange factor 16)
- ARID4B (AT-rich interaction domain 4B)
- ATP2C1 (ATPase secretory pathway Ca2+ transporting 1)
- BDKRB2 (bradykinin receptor B2)
- BLK (BLK proto-oncogene, Src family tyrosine kinase)
- CALB2 (calbindin 2)
- CAMK2B (calcium/calmodulin dependent protein kinase II beta)
- CCHCR1 (coiled-coil alpha-helical rod protein 1)
- CD28 (CD28 molecule)
- CENPE (centromere protein E)
- COL14A1 (collagen type XIV alpha 1 chain)
- CSGALNACT2 (chondroitin sulfate N-acetylgalactosaminyltransferase 2)
- CTNND1 (catenin delta 1)
- DAXX (death domain associated protein)
- DCTD (dCMP deaminase)
- DENND1C (DENN domain containing 1C)
- DOK4 (docking protein 4)
- DPYD (dihydropyrimidine dehydrogenase)
- EDA2R (ectodysplasin A2 receptor)
- ENOPH1 (enolase-phosphatase 1)
- ETFB (electron transfer flavoprotein subunit beta)
- EYA2 (EYA transcriptional coactivator and phosphatase 2)
- FFAR2 (free fatty acid receptor 2)
- FZD2 (frizzled class receptor 2)
- GATA2 (GATA binding protein 2)
- GET1 (guided entry of tail-anchored proteins factor 1)
- GHRHR (growth hormone releasing hormone receptor)
- GLRX (glutaredoxin)
- GSTZ1 (glutathione S-transferase zeta 1)
- HDC (histidine decarboxylase)
- HOXA2 (homeobox A2)
- HSPB1 (heat shock protein family B (small) member 1)
- IGF1R (insulin like growth factor 1 receptor)
- KBTBD2 (kelch repeat and BTB domain containing 2)
- KIF2C (kinesin family member 2C)
- NPEPL1 (aminopeptidase like 1)
- NQO2 (N-ribosyldihydronicotinamide:quinone dehydrogenase 2)
- NUP93 (nucleoporin 93)
- OGFOD1 (2-oxoglutarate and iron dependent oxygenase domain containing 1)
- PKLR (pyruvate kinase L/R)
- PLSCR2 (phospholipid scramblase 2)
- PLSCR4 (phospholipid scramblase 4)
- PLXDC1 (plexin domain containing 1)
- PLXNA1 (plexin A1)
- PPIB (peptidylprolyl isomerase B)
- PPID (peptidylprolyl isomerase D)
- PPP1R14B (protein phosphatase 1 regulatory inhibitor subunit 14B)
- PRX (periaxin)
- PTPN13 (protein tyrosine phosphatase non-receptor type 13)
- REEP4 (receptor accessory protein 4)
- RGS5 (regulator of G protein signaling 5)
- RIMS2 (regulating synaptic membrane exocytosis 2)
- RNASEH2A (ribonuclease H2 subunit A)
- RPA1 (replication protein A1)
- RPAP1 (RNA polymerase II associated protein 1)
- RPL18 (ribosomal protein L18)
- RREB1 (ras responsive element binding protein 1)
- RUVBL1 (RuvB like AAA ATPase 1)
- SERPINB13 (serpin family B member 13)
- SFI1 (SFI1 centrin binding protein)
- SLC29A1 (solute carrier family 29 member 1 (Augustine blood group))
- SLC30A10 (solute carrier family 30 member 10)
- SLC38A6 (solute carrier family 38 member 6)
- SOX11 (SRY-box transcription factor 11)
- SSTR3 (somatostatin receptor 3)
- STAT5B (signal transducer and activator of transcription 5B)
- TGM1 (transglutaminase 1)
- TJAP1 (tight junction associated protein 1)
- TMEM106C (transmembrane protein 106C)
- TRAPPC3 (trafficking protein particle complex subunit 3)
- WASHC5 (WASH complex subunit 5)
- XPNPEP2 (X-prolyl aminopeptidase 2)
